Gene set: BRD-A21584801_brivanib_BT20_3_h_0.37_um
Species: Homo sapiens
Database: Harmonizome dataset LINCS L1000 CMAP Signatures of Differentially Expressed Genes for Small Molecules
Set type: small molecule perturbation
Association: gene-small molecule associations by differential expression of gene following small molecule perturbation
Measurement: gene expression by L1000 assay

Increased expression (13):
ENAH CTSG BEX1 AZU1 NPDC1 SPRY1 NGRN KCNJ16 JUN 1060P11.3 GATA3 ELANE SFRP1

Decreased expression (21):
ADA AEBP1 AQP3 ATP8A1 CLIC3 CLTB COL11A1 DNAJC15 H2BC12 H2BC12L H2BC5 KLK10 KLK11 LEF1 MAL ME1 NMU PLA2G2A RARRES2 SERPINE2 TGFBI
